Organism: Homo sapiens
Source: Harmonizome dataset LINCS L1000 CMAP CRISPR Knockout Consensus Signatures
Set type: gene perturbation
Association: gene-gene associations by differential expression of gene A following perturbation of gene B
Measurement: gene expression by L1000 assay

Increased expression (249):
RPS4Y1 KDM5D EIF1AY CRYAB CXCL8 S100A9 LCN2 ARPP19 DDX3Y NFKBIE CASP10 PTGS2 RELN PLBD1 APOD PDZK1IP1 S100A8 HMGCS1 LPIN1 PPP1R1A AMDHD2 TNFAIP2 TGFBR3 RND3 ARMCX6
PIP LAMP5 DAPK1 PEG10 S100A2 ASS1 FRMD4B MAGEA3 TM4SF1 HSPA6 VTCN1 CCL20 PRF1 CCL18 DHDDS S100A7 PHLDA2 SERPINB2 ADAMTS1 MSRB2 LIF ACOT9 GZMH CHAC1 KRT14
IRF4 NCALD FAM30A GZMA TUBB2B IER5 RIPK4 CDC42 RB1 GSTA4 BCL3 JUP TPM4 CTSW AKR1C3 RUNX3 AKAP12 HMOX1 NNAT GPC3 CALB1 GMDS TYR CXCL1 MX2
USP9Y CTSK ENC1 TARS1 TUFT1 GDF15 ZEB2 PLXNC1 TUBB2A RNH1 SYNM BIN1 IL6 GZMB AMOTL2 AKR1C2 C11orf21 ADM ALDH1A3 AKR1C1 SULT1C2 CYTL1 AKR1B10 PCBP4 SPR
COMMD3 ZNF91 JPT1 DHRS2 ACTC1 PIK3CD LSS STK38 SPRR2B GPR137B GSTM3 BIRC7 PIM1 KRT23 RRAGD TNFRSF1B DMBT1 KRT10 MXRA8 SERHL2 CDC42SE1 KRT19 SFN ZNF160 TNFRSF14
PLIN1 RPS27L MCM2 ASNS NEAT1 KLK11 CCL13 ADCY7 SSX1 ARMCX3 NKG7 RBFOX1 MAL PGGHG IL10RA IGFBP4 SOX10 MAD1L1 KLRK1 SLC16A6 SLC7A1 SLC29A1 USP3 DDIT3 VPS37B
E2F3 RAB11FIP1 PLK2 CLEC2B ARHGEF12 SUN2 CLDN3 DCN LSM5 NUP210 NSA2 FST SERPINB6 ARF6 PKP4 PFKFB3 ZNF106 BATF3 HOXB7 PGF NPR1 TNFSF13 LRRC8D BCL10 AOPEP
ZNF14 PRDX4 CASP4 COL6A3 AKR1B1 PTP4A3 CD244 CCL5 SMAD3 IL13RA2 ME3 PROM1 ELF3 ZNF721 TIMM9 FUT8 CAPN3 NFATC3 RGL1 CALML3 PLIN2 FXR1 ADIPOQ PLAAT3 KIF21B
DUSP22 BATF NSG1 HSPB1 TRIM29 ACACA SLAMF7 CSTF3 LGALS8 PRRX2 WARS1 HAUS2 NOTCH2NLA DDX10 SUPV3L1 XPNPEP1 COLEC12 STK10 BAMBI UBR4 RWDD1 ITGAL CD248 FXYD2 DEFB1
SORT1 WWC1 STK3 SRF NSF SEMA4D ITGB1BP1 ARMCX1 G0S2 SYNE3 KDM5A CRYBG3 PRB1 CMTR1 PHACTR1 EZH2 ZNF544 CA6 ZNF611 PFDN4 TSPAN32 GTF2B C1GALT1 KRT16

Decreased expression (250):
XIC, SMC1A, SLC26A2, CA2, MS4A3, WASHC4, ADI1, FGFR3, CEBPA, CLC, MSLN, RGCC, ID1, HSD17B6, PBX1, ANO1, MT1M, SLC1A1, SERPINA1, SIK1, BASP1, SLC16A1, SLC30A1, TOB1, RETREG1,
MSMB, CDH13, ARNT2, IARS2, LRIG1, SORBS2, RNASE2, AGT, CPS1, APLP2, S100P, MAP7, LGALS13, AZU1, PLEKHA1, SPOCK1, IRS2, PDIA3, SALL1, GPR37, HHEX, FABP1, TLCD3A, C3, PDE8B,
SLC4A4, RAPGEF5, ESR1, FCGBP, ORC1, CD40, ASPN, MGP, PRG2, DMD, CHP1, SIRT3, CYP2B6, PRTN3, DERA, PRR15L, MPO, CHI3L1, MEF2C, ELANE, SLC39A14, SLC5A6, LY6H, SRI, PCK1,
DNAJC12, STEAP3, SLC2A5, CDS1, TPPP3, HMGN5, TFF3, FMO5, SLC22A4, UXT, CD302, CTNNA2, SCGB2A1, PBLD, EREG, NPTX2, SYBU, TEX2, CPA3, ID3, RNF128, SAXO6, SLC35D1, TRPS1, OLFM1,
KCNK3, CSRP3, TBX2, GRB14, ASCL1, IGFBP2, MICAL2, RGS13, TMEM158, ABHD6, PIGB, FXYD3, IFIT1, ROBO1, DCPH1, TUBA1A, PACSIN3, GREB1, IFI27, RNASE3, OLR1, ADAM28, TIMP1, ATP6AP2, TAGLN2,
XK, PLEK2, ARHGDIB, ATP10D, SCGB1D2, FIS1, NEK2, OLFM4, HERC6, NLRP2, SCGB2A2, FKBP5, ARG2, GPR183, DKK3, DAXX, RET, MMP9, PRUNE2, GSTA1, GRAMD1C, SDC2, ZBTB16, CDH1, CCNB2,
NSDHL, COTL1, GRIA2, CALR, MBOAT2, CDK14, HSP90B1, STAG3, CES1, SLC38A4, ELMO1, DIO1, HGSNAT, MTMR11, HCRT, ANKS1B, IFNGR1, AREG, GLIPR1, AGPAT5, FBXO11, TMEM231, AKAP1, DAAM1, NPY1R,
CMAS, ADH1C, GALNT7, GNAQ, ZNF281, NLGN4X, MEX3D, PLLP, PLA2G4A, EDEM3, RTN1, FKBP4, NKX2-1, PAPSS1, TFF1, RNASE6, ACOT13, NUDT11, A2M, LDB2, CUX2, ALDH6A1, EIF1AX, ZNF395, UST,
CPM, HIPK3, HELLS, UBE2J1, PASK, ZBBX, ALDH5A1, RAPGEF4, ISG15, MAF, ISOC1, PSD3, AHNAK2, HEPH, ADD3, LTBP1, SLC39A8, RAB13, SEC14L2, FGFR2, VAMP8, CCDC91, PLPP1, GLG1, H2AZ2,
CLEC5A, MED14, ALOX5AP, SETD6, SLC24A3, PADI2, IL20RA, AHCYL2, NNMT, PMEPA1, ADORA2B, CCP110, MAP3K7CL, ADIRF, AQP4, HLA-B, RAB40B, CALML4, SOX11, HSPA5, CLCA1, SI, CLEC11A, MTARC2, GANAB

Gene set: SLC5A3
solute carrier family 5 (sodium/myo-inositol cotransporter), member 3.  (NCBI Entrez Gene Database, 6526)
Link: https://ncbi.nlm.nih.gov/gene/6526
